Organism: Rattus norvegicus
Source: Enrichr library DrugMatrix
Set type: genes differentially expressed in rat or human cells and tissues after a compound
Resource: https://ntp.niehs.nih.gov/drugmatrix/

Up-regulated or higher (295):
Abcb6, Acox2, Acy1, Adi1, Adora3, Afg3l2, Ahcy, Akr1a1, Akr1d1, Akr7a3, Alad, Apcs, Apoa1, Apoa2, Araf, Atp2b1, Atp5f1d, Atp5mc1, Atp5mc2, Atp5pb, Atp5po, Babam2, Bcap31, Bkgd, Bmpr2,
Bola1, Bri3, C18h18orf32, C1qbp, C1qc, C9, Ca3, Calm2, Ccnt2, Cd14, Cdc42, Cdk1, Cdk19, Cept1, Cfl1, Churc1, Cib2, Cideb, Clic2, Cnot7, Commd6, Cops4, Copz1, Cpne3, Cpt1a,
Creg1, Csde1, Cstb, Cxxc5, Cyb5a, Cycs, Cyp1a2, Cyp2a2, Cyp2c11, Cyp2c6, Cyp3a23-3a1, Cyp51, Dctpp1, Dcxr, Ddx6, Depp1, Desi2, Dhtkd1, Diaph1, Dnajb9, Dnajc15, Dnajc3, Dohh, Dpys, Dram2,
Dusp7, Dynll2, Eef2, Ei24, Eif4ebp1, Emc3, Enpp2, Ephx1, Erlin1, Exosc4, F5, Fads1, Farsb, Fcgrt, Fmo1, Fmo5, Foxa2, Fyttd1, Gadd45gip1, Galnt2, Gamt, Gars1, Gc, Gck, Gclm,
Gda, Gjb1, Glyatl2, Grpel1, Gsr, Gsta2, Gstm1, Gstt3, Gys2, Haao, Hacd2, Hao2, Hmgn1, Hprt1, Hsd17b2, Hsd3b7, Hspa8, Hspe1, Idi1, Immt, Insig2, Ints13, Irf2bpl, Jade1, Kcnt1,
Kgd4, Kmt2b, Lage3, Lamp2, Lamtor2, Larp4b, Lias, Lman1, LOC685548, Macroh2a1, Maf, Man2a1, Map3k12, Marchf6, Mbl1, Mdh2, Mif, Mpc1, Mpst, Mrpl16, Mrpl18, Mrpl28, Mrpl43, Mrpl45, Mrps7,
Mxd4, Myadm, Naxd, Ndufa5, Ndufb5, Ndufb8, Nfe2l2, Nipsnap1, Nipsnap3a, Nme1, Nqo1, Nr1i2, Nr2f2, Nsdhl, P2ry2, Pabir1, Paics, Papola, Pbld1, Pcmtd2, Pdcd6ip, Pdlim5, Pemt, Pfdn1, Pgam1,
Pgap2, Pgk1, Phb2, Plbd2, Plpp3, Pnpla2, Pnrc1, Pon1, Ppif, Ppp1ca, Ppp3ca, Prkar2a, Proc, Psma1, Psma4, Psma5, Psma6, Psmb10, Psmb3, Psmb7, Psmc1, Psmd2, Psmd3, Psmd4, Psme1,
Pts, Pum1, Pxmp4, Rack1, Rbis, Rcbtb2, Rexo2, RGD1561181, RGD1563521, RGD1564906, RGD1565157, Rnf128, Rpl10a, Rpl12, Rpl23, Rpl35a, Rpl39, Rpp14, Rps10, Rps15, Rps19, Rps20, Rps6, S100a16, Sc5d,
Scp2, Secisbp2l, Sephs2, Serpina10, Serpina3c, Sert1, Sf3b2, Slc37a4, Slc38a4, Slc39a4, Slc39a8, Slc3a2, Slc40a1, Slc4a4, Smad5, Smim14, Snx3, Sod1, Sod2, Sorbs2, Sppl2a, Srrm2, Ssr2, Stbd1, Stradb,
Stt3b, SULT1C1, Swi5, Tacr1, Tcea3, Tfg, Tfrc, Timm13, Timm23, Timm8a1, Tmem147, Tmem14c, Tmem205, Tmem256, Tmem97, Tmt1a, Tnfrsf9, Tns1, Top1, Tor1aip1, Tpp1, Trappc1, Trrap, Tsc22d4, Tuba1b,
Tubb4b, Tubb5, Txn1, Txndc15, Ubl3, Ubxn6, Ugdh, Uqcc2, Urod, Usp5, Utp3, Vdac2, Vdac3, Vps29, Wdr37, Xylb, Ybx1, Ywhah, Zfhx4, Znrf1

Down-regulated or lower (305):
Tgoln2, Serpina3m, Prdx1, Sult2a1, Msrb1, Os9, Vps51, Nrbp2, Rab29, Abat, Sec11a, Abcb11, Apoc1, Katnbl1, Hal, Cpn1, Crem, Cyp3a18, Rnf130, Sdc2, Slc22a7, Slc25a25, Acadl, Gabarap, Rnase4,
Pgap6, Dusp3, Ehhadh, Pon2, Etfb, Ppa1, Aldh6a1, Serpina3n, Vkorc1, Tmbim6, Bsg, Ppdpf, Khk, Pnp, Sumo3, Tmem50a, Cd8b, Slc22a18, Hspa5, Alb, RGD1565889, Crot, Pdia4, Gbe1, Aspg,
Cdv3l1, Atp6ap2, Txndc12, Icam1, Suclg1, Fabp7, Pah, Acta2, Pdia3, Cyp2e1, Sdf2l1, Ephx2, Tollip, Shmt2, RGD1309362, Urah, F10, Stap2, Fbxw5, Dpyd, Gnb1, Amfr, Serping1, Sec63, C1s,
Stac3, Adh1c, Plaat3, Mgat4b, CES5, Rida, Col18a1, Mfsd2a, Tst, Hmga2, Cyp2c22, Hrg, Npm1, Glul, Npc2, Slpi, Sdf4, C3, Apoe, Aif1, Rpsa, Vamp4, Ndufb7, Selenop, Agt,
Comt, Acox1, Ltap1, P4hb, Avpr1a, Prodh2, Ppp2ca, Pitpnb, Rps3a, Rps11, Prph, Hmgb1, Ip6k1, Macrod1, Nit2, Fbxo9, Fetub, Pgrmc1, Srsf5, Tpt1, Mvk, Nrep, Pet100, Atp5mc3, Echdc2,
Nnt, Insyn1, Tm9sf2, Pccb, Eif4g2, Yrdc, Hp, Pttg1ip, Ssr3, Stard10, Ces1c, Fbp1, Acsl1, Klkb1, Msmo1, Ndfip1, Acsl3, Ndufv2, Acat1, Ndufa3, Echdc1, Cdo1, Hsd17b10, Fahd2a, C4bpa,
Acaa1b, Cpb2, LOC120101643, RT1-Da, Tln2, Hnrnpk, Atp5f1a, Rbm8a, Optn, Ppp1r3c, Ghdc, Grhpr, Cyp7a1, Gls2, Lmbrd1, Tsc22d1, Pxmp2, Mrfap1, Serpini2, Sdhd, Fabp1, Dhrs1, Oaf, Slco2b1, Cisd1,
Vtn, Mgat2, Uox, Atp5f1c, Acsl4, Baat, Fasn, Mtarc2, Slc19a2, Dstn, Asgr1, Abcc6, Akr1c14, Nap1l4, Atp5mf, Dgat2, Furin, Sdhb, Prkd3, Hacl1, Aadat, Mvd, Chpt1, Tnf, Sult1a1,
Dmgdh, Cox5a, Isyna1, Clpx, Cox7b, Cyp4f6, Son, Manf, Ftcd, Fgb, Tm4sf4, Eif5, G6pc1, Rpl10, Bzw1, Map2k5, Pck1, Itih4, Kmo, Hsd17b6, Pacc1, Apoa5, Mrpl27, Kdelr2, Banf1,
Uqcrh, Abi1, Gusb, Glod5, Gnmt, Fah, Serp1, Zfp638, Acadvl, Cp, Asic3, Luc7l2, Sar1b, Fth1, Adhfe1, Aldh3a2, Gldc, Hibadh, Napa, Papss2, Mrps5, Orm1, Acad8, Rraga, Nr1h3,
Snx5, Mst1, Tmed7, Btf3, Lypla1, Rps8, Fh, Zfp260, Slc27a2, As3mt, C4bpb, Mcee, Hadhb, Tmem150a, Csrp1, Mat1a, C9h2orf69, Anapc11, Snw1, Asgr2, Amacr, Ccdc47, Sec22b, Ldha, Mgat3,
Ang, Rpl6, Man1a1, Upb1, Cxcl12, Enpp3, Tprg1l, Lcat, Cops9, Adamtsl4, Pmpca, Cfi, Rpl29, Cd302, Sparc, Zc3h15-ps3, Itih3, Fcna, Plg, Serpind1, Azgp1, Srd5a1, Cd74, Ldhal1, Dus1l,
Lipc, Retsat, Tat, Agxt2, Acly

Set: Sulfadoxine-380 mg/kg in Corn Oil-Rat-Liver-1d
